TRICHLOROETHYLENE 6575 mouse GSE24278 sample 3312
Mus musculus, Enrichr library Drug Perturbations from GEO

Study: GSE24278
Set type: genes differentially expressed after treatment with a drug or compound
Resource: http://www.ncbi.nlm.nih.gov/geo/

Up-regulated or higher (291):
4930421J07Rik Creg1 Meig1 Comtd1 Mbd3 Proca1 Haus4 Rab30 Aldh3a2 4921534H16Rik Slc22a29 Btnl9 Lepr Lgi4 Cyp4a12b Acsl4 Stat2 Gpr171 Nfe2 Dnai1 Cidec Nol3 Gtse1 Lamb3 Lrrc24
Smim18 Exoc3l4 Rasl2-9 Notch1 Srd5a3 Pla2g12a Hspb1 Tmem63c Tmed5 Tmem98 Acaa1a Pir Rad51b C130079B09Rik G0s2 Nedd4l Crat 4930579F01Rik Nlrp12 Rxrg Hsd17b7 Atf3 Cyp4a10 4931408D14Rik Gdf6
Ugdh Vnn1 Ptrh1 Aen Unc79 Gtf3c6 Nupr1 Gngt1 Ccdc80 Syt12 Cfap210 Krt18 Zbtb8b Cpt1b Slc3a2 Acot3 Chrna2 Nts Adgrg2 Cox19 Gsr Abcc4 Htatip2 Serinc2 Rec114
Ubd Tmem37 Nrxn3 Plbd1 Slc22a5 Slc6a4 Spc25 Psmb6 Samd5 Cdk5rap1 Syt10 Eci1 Trp53inp1 Elovl5 Dsn1 Sec61g Ccs Nme1 Sh3bgrl2 Slc22a21 Gnrh1 Nipal1 Mlkl Gpnmb Ugt2b5
Lgals4 Mgll Grin2d Ifi27l2b Zkscan2 Epha2 Psmd14 Vwa7 Krt8 Pdk4 Rarres1 Nek2 Cpt2 Aox1 Ppp1r14d Chkb Acyp2 Mindy3 Psmb3 Mesp1 Cpox Fads2 Tnfrsf12a Slc48a1 Cd14
Ttc39a Cd36 Acaa1b Pnpla3 Ttll12 Klhl25 BC064078 LOC102640148 Synpo Acot8 Gstm4 Gpat3 Gm9806 Abhd6 Tmem269 Nphs1 S100g Hic2 Eef1g Afp A930001C03Rik Sct Gale Fabp5 Gpr135
Cd9 Psma1 Zfp599 Ddc D930017J03Rik Slc10a2 Rad54b Acot1 U2surp Dmbt1 Klhl14 Bax Dntt Cxadr Blvrb Palmd Il1a Ces2b Rn18s Ran Impa2 Tor1b Trip13 Atp5mk Vash1
Ddias 9330171B17Rik Cdk5r2 Rragb Mcm6 Wfdc3 Zswim7 Mchr1 Zwint Insig2 Slc52a2 Fbp2 Maged2 Psat1 H2-Q1 Xlr3c Cyp4a14 Map1b Thyn1 Ftsj3 Ephx1 Lrrc3b Dnase2a Mbl1 Lum
Fam110a Plin5 Mvp 4633401B06Rik Tasl Aqp6 Serpine1 Mtnr1a Snord33 Fbf1 Zfp40 Acacb Lrrc39 Pex11a Inhbe A1cf Id1 Spon2 Rlbp1 Slc25a25 Gp1ba Vip Cklf Hsp90ab1 Ptpn11
Acot9 Fkbp11 Serpina7 Ston1 Foxq1 Rbis Snrpa1 Alox12e Gm16551 Srxn1 Fas Lrfn3 Maoa Fabp2 Ppp2r2d Cdkn1a Acot4 Naip6 Gsta2 Lgals6 Fgf21 Zfp608 Calr3 Aldh1a3 Tlcd4
Cbr3 2010003K11Rik Wdr31 Srrm4 Tubb2a Hsdl2 Lyve1 Xlr4b Unc93a Ccr3 Gas2l3 Gem Tmem238 Psmd13 A430057L12Rik Tfap2e Entpd5 Erdr1x C730034F03Rik Cyp4a31 Prim1 Hrnr Hprt1 Nat8f5 BC043934
5830400J07Rik Ccl11 Gm10030 Rexo2 Acnat2 Klf11 Nqo1 Cks1b Ddx39a Klk1b24 Sprr1a Pou4f1 Gpam Asns Ddhd2 Fyb2

Down-regulated or lower (308):
Draxin, Trp53-ps, 1700080G18Rik, Sdc4, St6gal2, Mex3c, L1cam, Cphx1, Gp1bb, Gm5622, Cfhr4, Irf2, Mgmt, Slc7a2, Gna14, Gls2, Tmem89, Cldn15, Klhl21, Tm7sf2, Fzd3, Rbm45, Radx, Spdyaos, Ecel1,
Pla2g4f, Cyp3a44, C920006O11Rik, Grm8, Lctl, Slc12a8, Slc2a5, Rbm12b2, Gpm6a, Ptafr, Cyp26a1, Or8s2, Pawr, Saa2, S100a3, Arhgap6, Ugt2b1, Prnp, Ccnb1ip1, Zswim5, Srd5a2, Wrn, Slc68a2, Camp, Jph1,
Clec2h, 2310035P21Rik, Hgfac, Fsip1, Mbd5, Hpd, Xcr1, Plaat1, Slc25a42, Rsph4a, Slc22a7, Adamts4, Ropn1l, Ankrd2, C1ra, Bmf, Agxt2, Cyp46a1, Zfp943, Crhbp, Rbm3, Klf13, Fzd8, Fmn1, Pde6h,
3110039M20Rik, Cish, Bmp3, Limd2, Gkn3, Dcx, Pxt1, Mkx, Fam186b, 6030422H21Rik, Tas1r3, Ccdc30, Rps6ka5, Adra1d, Gbp8, Chac1, Magef1, Rbm20, Saa1, Tsc22d3, Ifit3b, Gm16223, Zfp85, Nkx2-2, Slc26a4,
Tff3, Eml6, Htra4, P2rx2, Lpin1, Habp2, Nsun7, Sult1d1, P2rx3, Tescl, Spry4, Ehd2, Or5b106, Ranbp3l, Cacna1s, Chrng, 4930539J05Rik, Macc1, Corin, Or4c121, BC089597, Srd5a1, Fmo3, Dexi, Ampd1,
Or6c74, Zfp141, Lcn10, Ep300, Fam222a, P3h2, Zfp712, A230072C01Rik, Zfp39, Dact1, Slc27a5, Slco1a4, AY074887, Cyp4f14, Serpind1, 4930481B07Rik, Cth, Cyp2g1, Sertad4, Brca1, Stra6, Gm14496, Atp6v0d2, Acp3, Sytl1,
Crybb3, Tmem143, Synpo2l, Ccnk, D930021H04Rik, Trim34a, Muc6, Omd, Dsg1b, Saa3, Adra1a, Ugt1a1, Gm4890, Sox19, Ildr2, Sofu1, C4b, Nlrc5, Myh2, Saa4, A030007N12Rik, Psma8, Or5p80, Marcksl1, Arsi,
Gas1, Lrrn4, Cep85, Abcg3, Xylt1, Mindy4, Hivep2, Tmem176b, Gm5296, Vmn1r237, Hsd3b5, Phkg1, A930004D18Rik, D230040A04Rik, Lgr5, Cdpf1, Il15, Cfh, Atp12a, LOC100502592, Mycl, F5, Foxc1, Arhgap26, Col4a5,
Ldlrad4, Stk25, Rpl3l, Irf5, Abca8a, Pcdhb18, Sult1c2, Zfp870, Hnf4g, Stx1b, Kansl1l, Mpv17l, Adgra1, Xirp2, Ca8, 9530053J19Rik, 5730507C01Rik, Ttc38, Gbp6, Dzank1, Cyp3a16, Rhbg, Or4c110, Ccnb1, Ca14,
BC021614, Zfp961, Gask1a, Atp1b1, Npb, Zfp248, BC024139, Pipox, Mug7-ps, Kbtbd7, Tfap2a, Gas2, 4930535E02Rik, Grem2, Fbxl3, A630072M18Rik, Dnajb8, Kcnj1, Arid4b, Gsap, Adh6-ps1, Hps5, Or10d5, BC023105, Derl3,
Sqor, Zfp114, Pccb, Syt6, Ifit1, Btc, Adrb1, Rbm12b1, Lrtm1, Angptl7, Aldoart2, Sprr2g, BC029214, Fras1, Gm14430, Hhex, C730036E19Rik, Sema3c, Tcim, Gprasp3, Mafb, 1700120K04Rik, Cyp2c37, 9330121J05Rik, Cry1,
Slc3a1, Akr1d1, Pklr, Fnip2, Eif4ebp3, Mlf1, Ttc39c, Cyp24a1, Pdzd7, 3110021N24RIK, Sult1e1, Gpr34, Slc13a2, Myrf, Pou2af2, 4930471G03Rik, mt-Nd4l, Slco1a5, Grin3b, 4933411K16Rik, Nr3c1, Iigp1, Tmc2, Or2aa1, Sorbs3,
Calhm6, Kcnh4, Map10, Cfap276, Recql4, Setd7, Ugt2a1, Tifa
